Organism: Homo sapiens
Source: Harmonizome dataset Carcinogenome Chemical Perturbation Carcinogenicity Signatures
Set type: small molecule perturbation
Association: gene-small molecule perturbation associations by differential expression of gene following small molecule perturbation
Measurement: gene expression by L1000 assay

Increased expression (27):
- NUDT9 (nudix hydrolase 9)
- HLA-DMA (major histocompatibility complex, class II, DM alpha)
- CYCS (cytochrome c, somatic)
- CXCL2 (C-X-C motif chemokine ligand 2)
- E2F2 (E2F transcription factor 2)
- STX1A (syntaxin 1A)
- GPER1 (G protein-coupled estrogen receptor 1)
- MOK (MOK protein kinase)
- GNAI1 (G protein subunit alpha i1)
- ABHD4 (abhydrolase domain containing 4, N-acyl phospholipase B)
- CNPY3 (canopy FGF signaling regulator 3)
- GATA3 (GATA binding protein 3)
- PIP4K2B (phosphatidylinositol-5-phosphate 4-kinase type 2 beta)
- PAF1 (PAF1 component of Paf1/RNA polymerase II complex)
- GNAI2 (G protein subunit alpha i2)
- HOXA10 (homeobox A10)
- ABCC5 (ATP binding cassette subfamily C member 5)
- LCN2 (lipocalin 2)
- PEX11A (peroxisomal biogenesis factor 11 alpha)
- EVL (Enah/Vasp-like)
- SLC27A3 (solute carrier family 27 member 3)
- GSTZ1 (glutathione S-transferase zeta 1)
- POLE2 (DNA polymerase epsilon 2, accessory subunit)
- PIGQ (phosphatidylinositol glycan anchor biosynthesis class Q)
- GATA2 (GATA binding protein 2)
- CHMP6 (charged multivesicular body protein 6)
- EPN2 (epsin 2)

Decreased expression (41):
LDHD, PCNA, LAP3, CDC20, CNDP2, NT5DC2, ADI1, PKIG, ZNF586, UBE3C, TLR4, DNTTIP2, PEG10, POLR2I, GNAS, DUSP11, FBXL12, SLC35F2, FIS1, IDH1, TARBP1, ST6GALNAC2, DHRS7, PDHX, CASP7,
OXA1L, EGF, PLK1, PECR, FBXO3, TES, SLBP, CCNB2, IARS2, CHMP4B, MAP4K4, CHIC2, TSEN34, HERPUD1, YTHDF1, FHL2

Gene set: CRCGN009_HEPG2_24H:I03
disodium 4-amino-3-((e)-{4'-[(e)-(2,4-diaminophenyl)diazenyl][1,1'-biphenyl]-4-yl}diazenyl)-5-hydroxy-6-[(e)-phenyldiazenyl]-2,7-naphthalenedisulfonate 5.12 um perturbation at 24 h in HEPG2 (Carcinogenome)
